Organism: Mus musculus
Source: Enrichr library Gene Perturbations from GEO
Set type: genes differentially expressed after knockdown, knockout, mutation or overexpression of the named gene
Resource: http://www.ncbi.nlm.nih.gov/geo/

Up-regulated or higher (177):
1300002E11Rik, 130004C03, 1500032P08Rik, 1700097N02Rik, 2310001H17Rik, 2310058N22Rik, 2810043O03Rik, 2810427A07Rik, 3110045A19Rik, 4833423F13Rik, 4930426D05Rik, 4930595D18Rik, 5330403D14Rik, Grp, 5830407E08Rik, 5930433N17Rik, 5930436O19Rik, 8430408J09Rik, 9230108I15Rik, 9530006C21Rik, 9930024M15Rik, A230058F20Rik, AA386476, Aasdh, Abi2,
Adamdec1, Adamts15, Adamts20, Ahnak2, AI120166, AI447881, AI451250, AI661384, Alg13, Ang3, Armcx5, Arsj, AU014972, AU015603, AW493563, AW555355, B230214O09Rik, BC023969, Bex1, Bpifb5, Bvht, C230007H23Rik, C230037E05RIK, C77673, C79607,
C80258, C80889, Calcb, Ccdc122, Cd200r4, Cdk5rap1, Clec1b, Clec4a3, Cr1l, Cst8, Ctse, Cwc27, D11Ertd80e, D130037M23Rik, D3Wsu106e, D430041D05Rik, D930050J11, D9Ertd292e, D9Ertd306e, D9Wsu90e, Dcaf17, Dhdh, E330020D12Rik, Ear3, Ect2,
Ehd4, Exd1, F630007L15Rik, Fat3, Fcna, Fhod3, Fmo5, Frem1, Ftx, Gbp8, Gdpd3, Gemin6, Gm10336, Gm11346, Gm14226, GM20265, Gm20274, Gm2590, Gm38457, Gm5547, Gm5817, Gm6756, Gm7072, Gm7536, Gm9983,
Gmnn, Gpr34, Gpr35, H2-DMb2, H2-Ea, H2-Eb1, Hbb-b2, Hoxa7, Hsd3b2, Ifi203, Ifit1bl1, Igsf6, Il15, Il1b, Itgbl1, Kantr, Kcne4, Klhl14, Klra17, Klra3, Lamc3, LOC100504128, LOC100505027, LOC100505062, LOC100505088,
LOC497255, LOC548102, LOC552906, LOC75771, Mal2, Mapk10, Mctp2, Mmp13, Mndal, Mpp4, Mybpc3, Ninl, Nrn1, Omd, Pln, Plscr2, Prdm8, Pwwp3b, Rbm45, Rbm46, S100a9, Saa3, Serpina3g, Shisa2, Shox2,
Slc22a3, Smpdl3b, Taf5, Tbc1d32, Tdrkh, Tecrl, Thoc2l, Tlr1, Tlr13, Tnfsf13os, Tshb, Tshz3, Ttc6, Ttpa, Usp53, Veph1, Vnn1, Ywhaz, Zbtb39, Zfp101, Zfp146, Zfp386, Zfp874b, Zfp960, Zfp979,
Zfp994, Zranb3

Down-regulated or lower (423):
2810408M09RIK, 2900001G08Rik, 2900097C17RIK, 4930578G10Rik, 4933415E08Rik, 9530053H05Rik, A4galt, Loricrin, Abca2, Abcb8, Abcc3, Acads, Ackr2, Ackr5, Acot7, Acsm1, Ada, Adam15, Adamtsl5, Adgrg1, Adi1, Adig, Agpat1, AI503301, Akt1s1,
Alpl, Alyref2, Aox1, Aox3, Apba3, Aplnr, Apoc1, Arf5, Arhgdia, Arhgdig, Arhgef2, Arl8a, Arpc4, Asprv1, Atf6b, Atp2a3, Atp6v0a1, B3gnt3, BC021614, BC022687, BC048546, Bcam, Bckdha, Blvrb, Bpifa1,
Bpifb1, Bpnt1, Brf2, Bsg, Bst2, Btg2, C1qc, C5ar1, Cabin1, Cacna1s, Calm4, Cant1, Capn1, Cavin1, Ccar2, Ccdc85b, Cd37, Cd7, Cd79a, Cd8b1, Cd99, Cdc34, Cebpb, Cenpb, Ces1e,
Ces1f, Ces1g, Cfd, Chpf, Cidec, Cirbp, Ckb, Ckm, Cldn3, Clec4n, Cln6, Clstn1, Cnfn, Cnpy3, Coq8b, Cox4i2, Coxfa4, Coxfa4l2, Cpt1b, Crct1, Crlf1, Csk, Csrp1, Ctsd, Ctxn1,
Ctxn3, Cwc22, Cyp1a1, Cyp2a5, Cyp4f16, Ddt, Dedd2, Defb4, Dgat2, Dll1, Dmkn, Dnal4, Dolpp1, Dph7, Dync1li1, Ear1, Echs1, Eef1a2, Ehmt2, Eif4g1, Elf3, Ephb4, Epop, Etv5, Exosc5,
Fads2, Fam110a, Fam25a, Fam98c, Fastk, Fetub, Ffar4, Fkbp8, Flnc, Fos, Foxf1, Foxj1, Ftl1, Ftl2-ps, Fxr2, Fzr1, G6pc3, Gatd1, Gatm, Gchfr, Gdf15, Gem, Ggcx, Ghdc, Gipc1,
Git1, Gja5, Glp1r, Gm13889, Gm19439, Gm2223, Gm2a, Gm3579, Gna12, Gnb2, Gpc3, Gpc5, Gpld1, Gpr137, Gpx2, Gsta3, Gstm1, Gstm2, Gsr, Gys1, H2-Ab1, H3c2, Hes6, Hint2, Hipk3,
Hmox1, Hnrnpl, Hras, Hspa1a, Hspa1b, Hspb1, Hspb2, Hspb7, Hsph1, Ier2, Igfbp2, Ighg2b, Ighg3, Igkv12-46, Igkv6-20, Ilf2, Itga3, Itgb6, Josd2, Jpt2, Junb, Keap1, Khdrbs3, Khsrp, Krt13,
Krt15, Krt4, Krt79, Krtdap, Lce1a2, Lce1d, Lce3a, Lce3c, Lce3f, Ldb1, Lfng, Lgals3bp, Lgals7, Liat1, Liph, Lrg1, Lrp5, Lsm2, Ltbp4, Ltc4s, Ly6d, Lypd2, Macrod1, Maff, Man2b2,
Map1lc3a, Map4k2, Mapk13, Mapre3, Marco, Mccc2, Mcrip2, Mela, Mgst3, Mir1199, Mknk2, Mlf2, Mllt1, Mrc2, Mrgprf, Ms4a8a, Mt3, Mt4, Mta2, Mustn1, Mvb12a, Mvd, Myh8, Myot, Nabp2,
Narf, Ncln, Neb, Net1, Nfe2l2, Nfic, Nfil3, Nkx2-1, Nnat, Nptx1, Nqo1, Olfml2a, Olfml2b, Orai2, Orm1, Osgin1, Osr1, Otub1, P4ha1, Parvg, Pcp4l1, Pcx, Pdia4, Pecam1, Pef1,
Pex5, Pfn1, Pgls, Phgdh, Pi4kb, Pianp, Pierce1, Pip4k2c, Pkm, Pla2g15, Pla2g4b, Plaur, Pld3, Plekhj1, Plet1, Plin3, Plk3, Podxl2, Pon1, Ppp1r35, Ppp1r37, Ppp2r3d, Ppp2r5b, Ppp4c, Ppp6r1,
Prdx6, Prkci, Prr29, Psmb2, Psmc3ip, Pstpip1, Pth1r, Ptk7, Ptms, R3hdm4, Rab1b, Rac3, Rapgef1, Rara, Rarg, Rasip1, Rassf3, Rcc2, Reg3g, Retn, Rgl3, Zfp36, Rnf5, Rprml, Rps4l,
Rrp9, Rsl24d1, Rsph9, S100a1, Saxo4, Scamp4, Scd1, Scgb3a1, Sdc4, Sdf2l1, Selenow, Septin9, Serpinb3c, Serpinh1, Sgpl1, Sgsm2, Sgta, Sh3glb2, Shc1, SIGLEC5, Sinhcaf, Sirpa, Sirpb1a, Slc23a2, Slc25a1,
Slc25a10, Slc27a1, Slc2a4, Slc35c1, Slc39a2, Slc5a12, Sncg, Sod3, Sorbs3, Sp3, Spdyaos, Spint2, Spr, Sprr2a1, Sprr3, Sptssb, Sqstm1, Ssbp4, St3gal4, Stat5b, Stip1, Stk25, Stom, Sytl1, Tacstd2,
Tapbp, Me1, Tcf3, Tfec, Tgm1, Thbs1, Thrsp, Tinagl1, Tle5, Tm7sf2, Tmem154, Tmem238, Tmem38a, Tmem45a, Tmem45b, Tmem59l, Tmem94, Tmsb15l, Tmt1a3, Tnnc2, Tnnt3, Tnpo2, Togaram2, Tollip, Tomm40,
Trim12c, Trim16, Trim8, Tspan15, Tspan5, Tubb4a, Txndc5, Txnrd1, Ubtf, Ucp1, Usf1, Usp21, Usp22, Wdr1, Wdr83os, Wfdc6a, Xrn1, Ykt6, Ywhag, Zbtb45, Zcchc3, Zdhhc1, Zfp688

Set: Nfe2l2 KO mouse GSE18344 sample 963
Study: GSE18344
